Experiment: SP1 KD HUMAN GSE37935 CREEDSID GENE 2219 DOWN
Species: Homo sapiens
Database: ChEA3 benchmark signatures
Content: genes that go down after a single transcription factor is knocked out, knocked down or overexpressed (GEO study)

Genes (314):
ABITRAM, ACADM, ACSL3, ADAR, ADNP, ADSL, AFG3L2, AJUBA, ALDOA, ANLN, ANP32B, AP2M1, AQP3, ARL6IP5, ARMC1, ASS1, ATF1, ATP5F1A, ATP5F1B, ATP5F1C, ATP5F1D, ATP5F1E, ATP5ME, ATP5MF, ATP5PB,
AURKA, AVPI1, BOLA3, BZW2, CACYBP, CBFB, CBX1, CBX4, CCNB1, CCNB1IP1, CCNG1, CCT3, CCT5, CCT6A, CCT7, CDC123, CDC16, CDC20, CDCA3, CDK7, CDKN2A, CEBPB, CEBPD, CENPA, CEP57,
CIB1, CKS1B, CKS2, CLTA, CMC2, COPS5, CRABP2, CRELD2, CSE1L, CTSC, CUTC, CYC1, CYFIP1, DCTN3, DDIT4, DDX1, DDX21, DDX39B, DEK, DENND5A, DMAP1, DNAJA3, DPH5, DRG1, DSP,
EBPL, ECHS1, EEF1B2, EEF1D, EEIG2, EGFLAM, EIF1AX, EIF2A, EIF3CL, EIF3L, EIF4B, EIF5, ENO1, EPB41L4A-AS1, EPRS1, ETFA, EXOSC8, FBL, FNBP1L, G6PD, GDI2, GGCT, GNG5, GNL3, GPD1L,
GTF2H2, H1-0, H3-3B, H4C3, HACD3, HDGF, HEATR5A, HIF1A, HLTF, HMGB2, HMGN2, HMMR, HNRNPA0, HNRNPA1, HNRNPA1P10, HNRNPC, HNRNPH3, HNRNPR, HSP90AA1, HSP90AB1, HSPB1, HSPD1, ID1, ID3, IER3,
IFITM2, IFT25, IMPA2, IMPDH2, IPO5, JADE3, JTB, KARS1, KHDRBS1, KIF2C, KRT18, KRT8, KTN1, LANCL1, LAPTM4B, LBR, LCLAT1, LDHA, LDHB, LGSN, LSM7, MELK, MRPL3, MRPL34, MRPS16,
MRPS9, MTHFD1, MTIF2, MTX1, MYC, MZT2A, MZT2B, NAA50, NAXD, NDUFAF3, NDUFB6, NDUFS3, NDUFS6, NEAT1, NEK2, NELFCD, NFKBIA, NOC3L, NOL11, NOL7, NOLC1, NPM1, NPM3, NSA2, NUDT5,
OAZ1, ODC1, OIP5, PBK, PCMT1, PEG10, PFAS, PGM1, PGP, PHB2, PIH1D1, PIR, PLEKHJ1, PNPT1, POLA1, POLR2E, PPA1, PPP1CC, PPP1R35, PPT1, PRC1, PRDX1, PRDX3, PRELID1, PRPF8,
PSAT1, PSIP1, PSMA6, PSMB6, PSMD14, PSMG1, PSMG2, PSRC1, PTTG1, QARS, RAB10, RAB20, RAB5A, RAB6A, RABGGTB, RACGAP1, RAD21, RAD23B, RAD51AP1, RAN, RAP1B, RBBP7, REEP5, RHOA, RNASEK,
RPL11, RPL12, RPL13A, RPL22, RPL3, RPL34, RPL35A, RPL37, RPLP0P6, RPP25L, RPS13, RPS14P3, RPS2, RPS26, RPS4X, RPS6, RSL24D1, RSRC2, RUMY4, RUVBL2, SCD, SDHA, SDHAP1, SEC11A, SF3B1,
SH3BP5, SHC1, SINHCAF, SLC1A3, SLC1A5, SLC25A6, SLC3A2, SLC7A5, SLIRP, SMAGP, SMIM15, SNHG1, SNHG12, SNHG15, SNHG19, SNHG7, SNHG8, SNRPA1, SNU13, SOD1, SRI, SRP68, SRSF3, SRSF7, SSRP1,
STK24, STOML2, STXBP1, TAF1D, TALDO1, TKT, TMEM126A, TMEM147, TMEM69, TMX2, TNPO1, TOMM5, TOP2A, TPD52, TPX2, TRAM1, TRIM16, TRIM28, TRMT11, TTLL12, TUBA1B, TXNDC12, TYMS, TYW3, UBE2E1,
UBQLN1, UCK2, VDAC1, VDAC2, VIM, WASF1, WDR45B, YME1L1, ZC3H15, ZFAS1, ZIC2, ZNG1A, ZNRD2, ZWILCH
